Organism: Homo sapiens
Source: Enrichr library LINCS L1000 Chem Pert
Set type: genes differentially expressed after treatment with a drug or compound
Resource: https://clue.io/

Up-regulated or higher (59):
TIMP1, KIF20A, CLU, IDS, ZIC1, GPM6B, SGK1, LIMS1, COL4A5, HECA, FNBP1, CREBL2, HP, SOD2, SQSTM1, WDTC1, ALDH2, PRUNE2, SERPINB2, BLNK, SYBU, DAZAP2, ARMCX1, ZDHHC11, NFKBIA,
CHI3L1, GPM6A, TUBA1A, DHCR24, IGFBP7, NR3C1, ANPEP, FGFR3, ATP6V0E1, GLUL, NIBAN1, IL7R, RGS1, HSD17B11, TNFAIP3, NSDHL, CYP51A1, NDUFB8, PHYH, EPN2, IRF9, C14orf132, STAT1, SH3BGRL, COX4I1,
HS3ST3A1, FHL1, NPTX2, IGFBP3, BASP1, COCH, CSRP2, OBSL1, PADI2

Down-regulated or lower (51):
- CDK1 (cyclin dependent kinase 1)
- TOMM70 (translocase of outer mitochondrial membrane 70)
- DKK1 (dickkopf Wnt signaling pathway inhibitor 1)
- HSPA1A (heat shock protein family A (Hsp70) member 1A)
- KRT17 (keratin 17)
- DDX21 (DExD-box helicase 21)
- COL1A1 (collagen type I alpha 1 chain)
- PLEC (plectin)
- SLC16A1 (solute carrier family 16 member 1)
- KLK6 (kallikrein related peptidase 6)
- FIS1 (fission, mitochondrial 1)
- APP (amyloid beta precursor protein)
- MYC (MYC proto-oncogene, bHLH transcription factor)
- PLAT (plasminogen activator, tissue type)
- CALD1 (caldesmon 1)
- IFRD2 (interferon related developmental regulator 2)
- UGT2B28 (UDP glucuronosyltransferase family 2 member B28)
- UBE2C (ubiquitin conjugating enzyme E2 C)
- HLA-DPA1 (major histocompatibility complex, class II, DP alpha 1)
- CDK4 (cyclin dependent kinase 4)
- RGS2 (regulator of G protein signaling 2)
- SRM (spermidine synthase)
- FABP5 (fatty acid binding protein 5)
- PXMP2 (peroxisomal membrane protein 2)
- KRT6B (keratin 6B)
- ABCE1 (ATP binding cassette subfamily E member 1)
- SPINT2 (serine peptidase inhibitor, Kunitz type 2)
- HK1 (hexokinase 1)
- PDLIM1 (PDZ and LIM domain 1)
- MTHFD2 (methylenetetrahydrofolate dehydrogenase (NADP+ dependent) 2, methenyltetrahydrofolate cyclohydrolase)
- FLNA (filamin A)
- CCDC86 (coiled-coil domain containing 86)
- PUM3 (pumilio RNA binding family member 3)
- SHC1 (SHC adaptor protein 1)
- GUCY1A1 (guanylate cyclase 1 soluble subunit alpha 1)
- ENDOD1 (endonuclease domain containing 1)
- IPO5 (importin 5)
- UBE2A (ubiquitin conjugating enzyme E2 A)
- S100A9 (S100 calcium binding protein A9)
- RASA1 (RAS p21 protein activator 1)
- MALL (mal, T cell differentiation protein like)
- SLCO4A1 (solute carrier organic anion transporter family member 4A1)
- DUSP6 (dual specificity phosphatase 6)
- DUSP2 (dual specificity phosphatase 2)
- PHLDA2 (pleckstrin homology like domain family A member 2)
- ITGA6 (integrin subunit alpha 6)
- RIOX2 (ribosomal oxygenase 2)
- TOP2A (DNA topoisomerase II alpha)
- TM4SF1 (transmembrane 4 L six family member 1)
- CSE1L (chromosome segregation 1 like)
- TSPAN4 (tetraspanin 4)

Gene set: LJP007 HT29 24H-bosutinib-10
